Organism: Homo sapiens
Source: CM4AI KOLF21J CRISPRi Gene Perturbation Atlas, Harmonizome

Up-regulated genes (249):
ABRA ACAN ACKR2 ACY3 ADAM18 AKIRIN2 AKR7L AMN ANKRD60 ANXA1 APOH ARHGAP10 ASGR2 ATP5MGL BGN BTNL2 C12orf57 C1orf105 CARD6 CCDC154 CCDC87 CD274 CD8B CD8B2 CEACAM20
CEP162 CEP70 CFAP44 CFAP45 CFAP99 CHAD CHRFAM7A CHRNB2 CIRSR CKM CLEC6A CLIC2 CNTN3 COL11A2 CSTA CYP3A43 DAPL1 DEFB107B DKKL1 DNAJC5G DNMT1 DOCK8 DRC7 DSC2 DUSP29
EFCC1 ELOB EMP1 EPHA5 EPHB3 EPHX4 ETV2 EVPLL EXOC3L1 EXOSC3 EYA4 FAM228A FAM240C FGF7 FOXI2 FSHR FYB2 GAD1 GASK1B GBX1 GCC2 GDF9 GDNF GMNC GNG8
GNGT2 GOLGA6A GOLGA8H GOLGA8N GOLT1A GPR142 GPR52 HBZ HES2 HHATL HMGCLL1 HRG HS3ST6 HSD11B1 HTR4 IGFBP7 IL12A IL12RB1 IL2RB ITGAL KANSL1 KCNA5 KCNJ9 KCNK4 KCNK9
KIAA1671 KLHL10 KRT16 KRTAP19-8 L3MBTL3 LAIR1 LAMP5 LGALS12 LMX1A LOC122455342 LPAR1 LRRC52 LTF LY6G6C MAP1LC3C MAPK8IP2 MEIS1 MIER1 MISP MOG MPHOSPH6 MRPL35 MRPS9 MTHFSD MTNR1B
MYH7B MYL7 MYO1G MYOT NANOGP8 NIM1K NKAPD1 NLRP3 NOS2 NOTCH2NLB NPAP1 NT5DC4 NTN3 ODAM OLIG2 OR2A25 OR2AT4 OR2T8 OR52K1 OR52N4 OTP OXCT2 P2RX3 P2RY2 PAGE4
PDE7B PDE8A PDRG1 PENK PHACTR4 PHYHIPL PIGZ PINK1 PIWIL1 PLGLB1 PNLIPRP1 PRG2 PRRT1B PRSS36 PRSS57 RAD51AP2 RAMP3 RASGEF1C RASSF10 RIC8B ROPN1B SATB2 SCAMP1 SCNN1D SERPINE1
SERTAD4 SH2D6 SH3RF3 SIGLEC14 SIGLECL1 SIPA1L1 SIX1 SLC22A10 SLC22A7 SLC2A10 SLC38A8 SLC39A12 SLC4A1 SLC52A1 SLC6A3 SMCP SMIM41 SPACA4 SPDYE17 SPDYE2B SPEF1 SPEGNB SPHKAP SPX SSTR1
ST18 STK11 SYCP2 SYNGR4 TAF9B TAS2R13 TBC1D3I TBX1 TCAF2 TCEAL9 TCN1 TEX48 TGFA TGM4 TMEM109 TMEM35B TMEM52B TMIGD3 TMPRSS11F TOGARAM2 TOMM20L TPPP2 TRAM1L1 TRIM33 TRIM55
TRPM5 TRPM8 TTC36 TXNDC2 UBQLNL UGT2B10 UPK1B UPK3A USP26 USP46 VCX3B WDR87 WFDC6 WNT4 WNT8B XAF1 XYLB ZAR1 ZBTB20 ZCCHC12 ZMYM6 ZNF222 ZNF419 ZNF580

Silenced gene: URB2
